Genes Up-Regulated In Bna4 Suppressor Deletion In Htt103Q Yeasts Vs Control Htt25Q Strain GSE18644
Mus musculus, Enrichr library HDSigDB Mouse 2021

Study: GSE18644
Set type: gene signatures collected for Huntington's disease research
Resource: https://www.hdinhd.org/

Genes (476):
Atp6v1c1, Cdyl2, Bub3, Slc36a1, Gpaa1, Grwd1, Rrp36, Msi1, Camk1g, Ndor1, Gna12, Shmt2, Cap1, Noc2l, Cat, Dlat, Yif1b, Rpia, Slc7a5, Acacb, Nvl, Rrp15, Gcsh, Rpl13, Tubb6,
Rrp8, Dus1l, Slc4a4, Vdac1, Galm, Dhfr, Tuba1c, Pus3, Alg9, Suco, Pabpc4, Utp18, Camkk2, Dkc1, Camk1, Rps25, Vcpkmt, Eno3, Sys1, Nolc1, Ctdnep1, Cwc27, Alg8, Fen1, Wdr3,
Phb2, Slc7a11, Dclre1a, Slc30a1, Got2, Ngdn, Gna14, Slc35b4, Slc36a4, Oxsm, Eef1g, Glo1, Dhx33, Fbl, Mrm2, Aamp, Eif2s2, Ido2, Trmt13, Tubb2a, Ctdsp1, Tsr3, Pdxk, Msmo1, Prodh2,
Magt1, Eif3i, Noc3l, Naa15, Aldh1a2, Ncaph, Nadk, Nob1, Alas1, H2ax, Exoc7, Sirt3, Utp11, Pdss1, Slc7a7, Vdac2, Hacd2, Gid8, Azin1, Mpc2, Rack1, Nsmce4a, Eef1d, Ido1, Myg1,
Wdr36, Tex10, H2ac21, Exog, Trmt11, Ormdl1, Adhfe1, Utp15, Timm23, Rras2, Ing5, Dmc1, Slc35f5, Riok1, Rpe, Cd2bp2, Ist1, Rpl11, Mrto4, Cox10, Prdx5, Cdc40, Sdad1, Tia1, Tm9sf4,
Tuba4a, Slc25a15, Dcph1, Ciapin1, Ddx51, Odc1, Pum2, Mettl3, Sirt2, Otc, Slc25a34, Cdc25a, Ppp4c, Pla2g4c, Nags, Abhd4, Ube2c, Rnmt, Gnai2, Rplp0, Gtf2b, Acsl4, Slc7a9, Cwf19l1, Nifk,
Ppp3r1, Slc20a2, Ing4, Pabpc1, Wdr4, Myef2l, H2ac20, Hacd1, Utp3, Slc16a2, Rragb, Prdx3, Bcat2, Smap1, Thumpd1, Tubb2b, Lss, Tubb1, Ero1a, Slc16a6, Timm22, Cdc16, Rbm19, Ddx5, Slc16a11,
Phgdh, Rida, Idh1, Rpf1, Acod1, Slc16a3, Nthl1, Tmem33, Acss2, Nom1, Cad, Sfxn4, Nmd3, Prps2, Rdh12, Sco1, Spout1, Ddx10, Ddx27, Por, Hddc2, Gar1, Rbm28, Xpnpep3, Slc16a13,
Naa16, Zc3h14, Ero1b, Rpl12, Ctdsp2, Rfx2, Dgat1, Slc7a13, Slc7a10, Stxbp1, Tuba8, Acsl3, Adsl, Dnttip2, Prmt1, Cetn3, Slc30a10, Rpsa, Psat1, Ggps1, Pcsk9, Exosc10, Gldc, Atp6v1c2, Rpl10-ps3,
Prodh, Fdft1, Gna13, Pm20d1, Adipor1, Ormdl3, Prmt8, Sec13, Rpl38, Unc50, Fbll1, Acss1, Minpp1, Bysl, Tlcd4, Gnal, Slc35e1, Slc7a8, Nop58, Prps1l1, Bcat1, Smap2, Xrcc5, Sdhc, Ppp6c,
Azin2, Amt, Fntb, Slc25a31, Rpl5, Rsl24d1, Pudp, Mrpl58, Aldh1b1, Dus2, Rpl6, Dhx15, Slc16a7, Ddx18, Mboat1, Gtpbp8, Dnaja1, Slc66a1, Gpt, Cda, Mlh3, Ccnc, Amd1, Impdh2, Sec22b,
Rrp9, Psmb6, Pabpc4l, Cpox, Nudt12, Slc5a5, Rps7, Hsph1, Ppcs, Ctu2, Gna15, Kti12, Cps1, Nop53, Ddx54, Xpr1, Oxa1l, Eif4a3l1, Cmss1, Stxbp2, Polr1e, Imp3, Yif1a, Eci3, Cdyl,
Tbc1d20, Pkm, Sfxn3, Tubb4a, Dhrsx, Polr1d, Isca1, Prdx4, Slc25a29, Stimate, Nop56, Psmb9, Eif5a2, Arv1, Sec61a2, Asns, Me2, Stxbp3, Pes1, Adipor2, Brix1, Emg1, Rpl14, Utp23, Gnl3,
Impdh1, Atad1, Dnaja4, Eif2b4, Rcl1, Lyar, Cbs, Aldh1a7, Rpl21, Hspa4l, Sfxn5, Slc25a10, Sco2, Cdc123, Nop14, Aldh2, Wdr76, Lpcat3, Vdac3, Slc13a5, Ass1, Slc7a6, Csl, Mrpl46, Aldh1a3,
Gnao1, Hsd17b4, Rraga, Rpl10l, H2aj, Rpn1, Rpap1, Atic, Surf6, Rrn3, Allc, Tm9sf2, Acaca, Etf1, Rrm1, Coq9, Slc26a11, Gnaq, Sds, Pno1, Alas2, Pigc, Slc25a28, Wdr74, Tuba1a,
Tsen2, D2hgdh, Ctdspl, Mboat2, Gna11, Endog, Ddx24, Ppp3r2, Slc25a21, Ormdl2, Dhodh, Sec61a1, Gnl3l, Rrm2b, Shmt1, Tubb4b, Abhd5, Fbp2, Ube2r2, Pus7, Idh2, Prps1, Pum3, Sf3a1, Dctd,
Mdh2, Eef1b2, Rps17, Ddx52, Ddx17, Clpx, Slc20a1, Slc16a12, Gid4, Eno2, Pigv, Exosc5, Eid3, Srr, Sacm1l, Ttc4, Tbp, Fa2h, Slc25a35, Eif2b2, Pdss2, Hmbs, Rev1, Eif5a, Nhp2,
Slc25a37, Slc16a10, Dcaf13, Ddx31, Sdsl, Sc5d, Isy1, Dohh, Hspa4, Gtf2h2, Cox11, Eno1b, Pex2, Nsun5, Cct8, Pklr, Ccs, Fhit, Iscu, Imp4, Pnkp, Ywhae, Gtpbp4, Mat1a, Gnai3,
Rpl7a, Nop2, Sqle, Tusc3, Nsa2, Dolpp1, Pabpc5, Ate1, Tuba1b, Tbpl2, Abcf2, Gpt2, Cap2, Rrm2, Me1, Slc16a5, Rars2, Trmt44, Mat2a, Slc25a20, Gnai1, Utp6, Rpl15, Rpl31, Pabpc1l,
Fbp1
